Gene list: CPC006 RKO 6H-BRD-K57080016-80.0
Species: Homo sapiens
Database: Enrichr library LINCS L1000 Chem Pert
Set type: genes differentially expressed after treatment with a drug or compound
Resource: https://clue.io/

Up-regulated or higher (99):
RTN3, SULT1E1, TBC1D9B, CLCN4, IFNW1, LILRA6, P2RY2, RPAP1, ALOX5AP, HAVCR1, NBR1, OGFRL1, IDS, TALDO1, TANC2, EML4, CST6, BEX4, RACGAP1, COX7A2, TRAM2, LOC100170939, NRP2, WSB1, MYO10,
KCNK5, NOX1, ZNF83, ISYNA1, MAP4K5, H2BC8, WASHC3, KIF5B, ULK2, TJAP1, C2orf68, MTMR7, AAGAB, KCNJ12, OR7A5, AFF1, PPIA, FBXO9, PGGT1B, NPY, IGHM, LOC100508797, JUN, PDE4DIP, COX7B,
HUS1, AP3B1, BAD, CD8B, DTX2, MEIS3P1, ITGA8, IL17RC, NSUN5P1, RAB11FIP2, PPFIBP2, MAP2K2, NOC2L, ACOX1, UBAP2L, IL16, IFI44L, NMT1, QARS, RAB27A, XK, PYGL, OR2J2, IFNA14, ITGA5,
PRX, CD4, DTNA, CRB1, NSUN5, MT1G, GINS3, MAN2B1, LOXL2, L1CAM, CEP104, HNRNPA3, CXCR4, NR4A3, SPR, KRT31, LSM14A, ABR, DDX42, LOX, PSMD10, SYNRG, KRT19P2, NCR3

Down-regulated or lower (86):
BATF, FAM149B1, APOC4, PLPP1, YJU2, JPT2, PIK3R3, EPHA3, FAM120A, CORO1A, ARHGAP25, CA4, ATXN7L1, GJB5, CYP1A1, CALCRL, AKR1C1, RAB3A, TIMM9, XPNPEP1, ETHE1, PLAAT2, ARHGAP28, BRCA2, CCDC144A,
BIN1, DHRS2, NCAPD2, DRAP1, CCN2, CDK6, H3C11, TLE1, DSG3, ASGR2, PLS1, ATP2C1, COLGALT2, YME1L1, PRDM16, LPGAT1, ZYX, BABAM2, F7, ZNF586, CHMP6, HNRNPR, SH3BP5, CIB2, GOLPH3L,
SLC5A6, FKBP4, CHMP1B, HCG4, CDC40, HEMK1, ZSCAN16, FGF5, CDC45, ZZEF1, AIMP2, PLOD3, ABCF1, BMP1, EIF4E2, CPNE6, MTHFD2, CEP83, AHR, CDKN1A, ADM, RXYLT1, BLCAP, CARMIL1, CNNM1,
ZSCAN12, ICA1, CCL5, FKBP1A, GPR153, IGHM, DRD3, CENPM, HDAC6, RAE1, LINC01565
